# Tucatinib_COLO 205

Organism: Homo sapiens
Source: Harmonizome dataset Tahoe Therapeutics Tahoe 100M Perturbation Atlas
Set type: drug perturbation
Association: gene-drug perturbation associations by differential expression of gene following drug perturbation
Measurement: gene expression by RNA-seq

Tucatinib perturbation in COLO 205 cell line (Tahoe Therapeutics)

Increased expression (100):
- LMO7 (LIM domain 7)
- EXT1 (exostosin glycosyltransferase 1)
- SMAD3 (SMAD family member 3)
- SPTBN1 (spectrin beta, non-erythrocytic 1)
- RNF213 (ring finger protein 213)
- GCLC (glutamate-cysteine ligase catalytic subunit)
- DNAJC15 (DnaJ heat shock protein family (Hsp40) member C15)
- AKAP13 (A-kinase anchoring protein 13)
- MBNL2 (muscleblind like splicing regulator 2)
- MGAT5 (alpha-1,6-mannosylglycoprotein 6-beta-N-acetylglucosaminyltransferase)
- IFNGR1 (interferon gamma receptor 1)
- MYO5B (myosin VB)
- LOC112694756 (uncharaterized LOC112694756)
- MYO1E (myosin IE)
- TSC22D1 (TSC22 domain family member 1)
- FAT1 (FAT atypical cadherin 1)
- LPP (LIM domain containing preferred translocation partner in lipoma)
- MCU (mitochondrial calcium uniporter)
- DSCAM (DS cell adhesion molecule)
- ELOF1 (elongation factor 1)
- FNDC3B (fibronectin type III domain containing 3B)
- ASPH (aspartate beta-hydroxylase)
- ARHGAP26 (Rho GTPase activating protein 26)
- ERN1 (endoplasmic reticulum to nucleus signaling 1)
- INTS6 (integrator complex subunit 6)
- AFF1 (ALF transcription elongation factor 1)
- B4GALT5 (beta-1,4-galactosyltransferase 5)
- KYNU (kynureninase)
- LRCH1 (leucine rich repeats and calponin homology domain containing 1)
- GMDS (GDP-mannose 4,6-dehydratase)
- DPP4 (dipeptidyl peptidase 4)
- ZHX2 (zinc fingers and homeoboxes 2)
- RFFL (ring finger and FYVE like domain containing E3 ubiquitin protein ligase)
- PDZD8 (PDZ domain containing 8)
- EFNB2 (ephrin B2)
- CTNNA1 (catenin alpha 1)
- PARP4 (poly(ADP-ribose) polymerase family member 4)
- HIVEP2 (HIVEP zinc finger 2)
- ETV6 (ETS variant transcription factor 6)
- SIPA1L2 (signal induced proliferation associated 1 like 2)
- LURAP1L (leucine rich adaptor protein 1 like)
- STS (steroid sulfatase)
- INPP4B (inositol polyphosphate-4-phosphatase type II B)
- SPTAN1 (spectrin alpha, non-erythrocytic 1)
- HSPA8 (heat shock protein family A (Hsp70) member 8)
- HKDC1 (hexokinase domain containing 1)
- TRIM2 (tripartite motif containing 2)
- FZR1 (fizzy and cell division cycle 20 related 1)
- TNFRSF21 (TNF receptor superfamily member 21)
- TJP1 (tight junction protein 1)
- STK24 (serine/threonine kinase 24)
- GULP1 (GULP PTB domain containing engulfment adaptor 1)
- DDX60 (DExD/H-box helicase 60)
- ATXN1 (ataxin 1)
- TMEM65 (transmembrane protein 65)
- TRERF1 (transcriptional regulating factor 1)
- ZSWIM6 (zinc finger SWIM-type containing 6)
- MYO10 (myosin X)
- MACC1 (MET transcriptional regulator MACC1)
- SEPTIN9 (septin 9)
- ADAR (adenosine deaminase RNA specific)
- NCKAP5 (NCK associated protein 5)
- C3orf52 (chromosome 3 open reading frame 52)
- SLC2A1 (solute carrier family 2 member 1)
- FNIP1 (folliculin interacting protein 1)
- PCCA (propionyl-CoA carboxylase subunit alpha)
- EXPH5 (exophilin 5)
- TNFAIP3 (TNF alpha induced protein 3)
- MUC13 (mucin 13, cell surface associated)
- PHF3 (PHD finger protein 3)
- DIP2B (DIP2 acetate--CoA ligase B (putative))
- CYP3A5 (cytochrome P450 family 3 subfamily A member 5)
- SIK3 (SIK family kinase 3)
- ALCAM (activated leukocyte cell adhesion molecule)
- CNOT1 (CCR4-NOT transcription complex subunit 1)
- KIF16B (kinesin family member 16B)
- RBM47 (RNA binding motif protein 47)
- FNIP2 (folliculin interacting protein 2)
- DDX5 (DEAD-box helicase 5)
- TOX3 (TOX high mobility group box family member 3)
- CREB3L2 (cAMP responsive element binding protein 3 like 2)
- ARHGAP32 (Rho GTPase activating protein 32)
- MSI2 (musashi RNA binding protein 2)
- CEMIP (cell migration inducing hyaluronidase 1)
- PTPRK (protein tyrosine phosphatase receptor type K)
- RUNX1 (RUNX family transcription factor 1)
- SAMD12 (sterile alpha motif domain containing 12)
- SUCO (SUN domain containing ossification factor)
- CLTC (clathrin heavy chain)
- NEBL (nebulette)
- DNAJC3 (DnaJ heat shock protein family (Hsp40) member C3)
- RFX3 (regulatory factor X3)
- DST (dystonin)
- SAMD9 (sterile alpha motif domain containing 9)
- SERINC5 (serine incorporator 5)
- CAPRIN1 (cell cycle associated protein 1)
- PLPP3 (phospholipid phosphatase 3)
- PLSCR2 (phospholipid scramblase 2)
- HSPH1 (heat shock protein family H (Hsp110) member 1)
- POF1B (POF1B actin binding protein)

Decreased expression (100):
- TPT1 (tumor protein, translationally-controlled 1)
- B2M (beta-2-microglobulin)
- PTMA (prothymosin alpha)
- RPL35A (ribosomal protein L35a)
- HSP90B1 (heat shock protein 90 beta family member 1)
- LYZ (lysozyme)
- EGR1 (early growth response 1)
- HLA-B (major histocompatibility complex, class I, B)
- AREG (amphiregulin)
- ZMYND8 (zinc finger MYND-type containing 8)
- FTL (ferritin light chain)
- LOC102724023 (glutamine amidotransferase class 1 domain containing 3B)
- RPS6 (ribosomal protein S6)
- SYNE2 (spectrin repeat containing nuclear envelope protein 2)
- SQSTM1 (sequestosome 1)
- NDRG1 (N-myc downstream regulated 1)
- GAPDH (glyceraldehyde-3-phosphate dehydrogenase)
- IFI6 (interferon alpha inducible protein 6)
- WSB1 (WD repeat and SOCS box containing 1)
- RPL37A (ribosomal protein L37a)
- ZFP36L1 (ZFP36 like 1 zinc finger CCCH-type)
- ZKSCAN1 (zinc finger with KRAB and SCAN domains 1)
- RPL23 (ribosomal protein L23)
- CCNL1 (cyclin L1)
- ELF3 (E74 like ETS transcription factor 3)
- RPLP1 (ribosomal protein lateral stalk subunit P1)
- EIF1 (eukaryotic translation initiation factor 1)
- HLA-A (major histocompatibility complex, class I, A)
- TMSB10 (thymosin beta 10)
- TXNIP (thioredoxin interacting protein)
- RPL26 (ribosomal protein L26)
- SNTB1 (syntrophin beta 1)
- SCD (stearoyl-CoA desaturase)
- EZR (ezrin)
- RPS3 (ribosomal protein S3)
- RPS12 (ribosomal protein S12)
- MT2A (metallothionein 2A)
- RPS19 (ribosomal protein S19)
- RPL31 (ribosomal protein L31)
- PABPC1 (poly(A) binding protein cytoplasmic 1)
- NFAT5 (nuclear factor of activated T cells 5)
- RPL34 (ribosomal protein L34)
- TPM4 (tropomyosin 4)
- AKAP12 (A-kinase anchoring protein 12)
- GPRC5A (G protein-coupled receptor class C group 5 member A)
- RPL11 (ribosomal protein L11)
- KMT2E (lysine methyltransferase 2E (inactive))
- IGFBP3 (insulin like growth factor binding protein 3)
- TOP2A (DNA topoisomerase II alpha)
- VIM (vimentin)
- IFI27 (interferon alpha inducible protein 27)
- ARID4B (AT-rich interaction domain 4B)
- ITGA6 (integrin subunit alpha 6)
- SLC38A1 (solute carrier family 38 member 1)
- HLA-E (major histocompatibility complex, class I, E)
- RPS8 (ribosomal protein S8)
- RPL7L1 (ribosomal protein L7 like 1)
- RPS27 (ribosomal protein S27)
- RPL12 (ribosomal protein L12)
- RBM39 (RNA binding motif protein 39)
- FTH1 (ferritin heavy chain 1)
- RBPJ (recombination signal binding protein for immunoglobulin kappa J region)
- AKAP9 (A-kinase anchoring protein 9)
- NKD1 (NKD inhibitor of Wnt signaling pathway 1)
- CHST11 (carbohydrate sulfotransferase 11)
- UQCRB (ubiquinol-cytochrome c reductase binding protein)
- FN1 (fibronectin 1)
- MPHOSPH8 (M-phase phosphoprotein 8)
- RPLP2 (ribosomal protein lateral stalk subunit P2)
- VCL (vinculin)
- ACTG1 (actin gamma 1)
- NAP1L1 (nucleosome assembly protein 1 like 1)
- RAB7A (RAB7A, member RAS oncogene family)
- RPL9 (ribosomal protein L9)
- ASH1L (ASH1 like histone lysine methyltransferase)
- PLA2G2A (phospholipase A2 group IIA)
- SMC4 (structural maintenance of chromosomes 4)
- PRRC2C (proline rich coiled-coil 2C)
- GCC2 (GRIP and coiled-coil domain containing 2)
- GNAS (GNAS complex locus)
- JUN (Jun proto-oncogene, AP-1 transcription factor subunit)
- POLR2A (RNA polymerase II subunit A)
- ANKHD1 (ankyrin repeat and KH domain containing 1)
- DIAPH3 (diaphanous related formin 3)
- S100P (S100 calcium binding protein P)
- RBCK1 (RANBP2-type and C3HC4-type zinc finger containing 1)
- RPS17 (ribosomal protein S17)
- RPS23 (ribosomal protein S23)
- DHRS3 (dehydrogenase/reductase 3)
- MKI67 (marker of proliferation Ki-67)
- MINDY2 (MINDY lysine 48 deubiquitinase 2)
- RHOBTB3 (Rho related BTB domain containing 3)
- C6orf132 (chromosome 6 open reading frame 132)
- SCAF11 (SR-related CTD associated factor 11)
- SLC12A2 (solute carrier family 12 member 2)
- HLA-C (major histocompatibility complex, class I, C)
- RBM25 (RNA binding motif protein 25)
- VDAC1 (voltage dependent anion channel 1)
- IFIT3 (interferon induced protein with tetratricopeptide repeats 3)
- EIF2AK2 (eukaryotic translation initiation factor 2 alpha kinase 2)
